# MGS352 Human adult male vast lat old v young GSE25941

Organism: Homo sapiens
Source: Enrichr library SysMyo Muscle Gene Sets
Set type: genes differentially expressed in disease samples or models against controls
Resource: http://sys-myo.rhcloud.com/

Down-regulated or lower (40):
- EBF3 (EBF transcription factor 3)
- NKIRAS2 (NFKB inhibitor interacting Ras like 2)
- ANKRD23 (ankyrin repeat domain 23)
- CMAS (cytidine monophosphate N-acetylneuraminic acid synthetase)
- GPC4 (glypican 4)
- SCN4B (sodium voltage-gated channel beta subunit 4)
- PYM1 (PYM1 exon junction complex associated factor)
- FAM171A1 (family with sequence similarity 171 member A1)
- MRPS14 (mitochondrial ribosomal protein S14)
- QTMAN (queuosine-tRNA mannosyltransferase)
- EPDR1 (ependymin related 1)
- UCHL5 (ubiquitin C-terminal hydrolase L5)
- MAP7D1 (MAP7 domain containing 1)
- DCUN1D5 (defective in cullin neddylation 1 domain containing 5)
- H2BC11 (H2B clustered histone 11)
- ELP6 (elongator acetyltransferase complex subunit 6)
- HOXB2 (homeobox B2)
- BLMH (bleomycin hydrolase)
- STMP1 (short transmembrane mitochondrial protein 1)
- NUDT6 (nudix hydrolase 6)
- SLC25A5-AS1 (SLC25A5 antisense RNA 1)
- ATRNL1 (attractin like 1)
- MVB12A (multivesicular body subunit 12A)
- NUP50-DT (NUP50 divergent transcript)
- SARS2 (seryl-tRNA synthetase 2, mitochondrial)
- IVNS1ABP (influenza virus NS1A binding protein)
- PGK1 (phosphoglycerate kinase 1)
- ZSCAN5A (zinc finger and SCAN domain containing 5A)
- MAN1B1-DT (MAN1B1 divergent transcript)
- GSR (glutathione-disulfide reductase)
- DMRT2 (doublesex and mab-3 related transcription factor 2)
- AFAP1L1 (actin filament associated protein 1 like 1)
- KCTD3 (potassium channel tetramerization domain containing 3)
- RNF135 (ring finger protein 135)
- OPRD1 (opioid receptor delta 1)
- NCEH1 (neutral cholesterol ester hydrolase 1)
- AR (androgen receptor)
- LEO1 (LEO1 component of Paf1/RNA polymerase II complex)
- TUSC1 (tumor suppressor candidate 1)
- CADM2 (cell adhesion molecule 2)

Study: GSE25941
